CPC012 SKB 24H-BRD-K68202742 (trichostatin a)-10.0
Homo sapiens, Enrichr library LINCS L1000 Chem Pert

Set type: genes differentially expressed after treatment with a drug or compound
Resource: https://clue.io/

Up-regulated or higher (83):
GAPDH, ADI1, ANGPTL4, ZNF586, CALCRL, CACNA1D, COPS7B, DDX42, DDR1, CTNNA1, ARL4C, ARNT, MELK, MAPKBP1, OSGIN1, NOTCH1, CS, INPP1, CALM1, CCND2, PTK2, FKBP15, APOE, DAG1, SLC35B1,
PNP, GOLGB1, CCNA1, GP9, IGHM, WASHC3, ATRN, ABCD1, CDK10, BZW1, ELK1, DPT, MAPKAPK5, PPP1R17, BMAL1, PIK3R3, C9ORF38, ALDH7A1, ANKMY1, CDC25A, ACSM1, GHR, CTAG2, PAICS, LAMA3,
TENT4A, CDC40, TAF1A, HMGCR, PLXND1, COPS8, GNAQ, DKK3, AKAP17A, ARHGAP11A, ARHGEF18, C6orf62, NAXD, CMPK1, PTK2B, CDO1, GINS3, CA9, TAF5, TMEM97, MINDY1, DDO, DLK2, ALDH1B1, CPNE3,
SLC25A14, CA12, APAF1, KEAP1, HSPH1, ACAT2, TRIM2, EPS8L1

Down-regulated or lower (89):
CACNG4, IL1A, RFC2, ADSL, ISG20, ZNF93, PPP1R26, BBS9, GAPDH, ITGB5, DTNB, ATP2A3, NPHS1, ABCE1, ZNHIT6, BICD2, TOP2A, ZP2, ZPBP, AKR1A1, PLK1, CYTH1, KIR2DL2, DDX23, DNTTIP2,
BCR, SH3BP5, ID4, ALMS1, KXD1, NUP98, ZSCAN16, OGT, CDH6, MEAK7, HBB, NPHS2, ZYX, BLK, DVL2, IER3IP1, TESK1, SLC19A4P, CAD, ILK, CYSLTR2, KDM4A, ID3, NOSIP, HSD17B11,
POLR1HASP, ZNF84, CDC14A, PHC1, AKIRIN2-AS1, ZNHIT1, BCL10, EIF3M, CASP10, FRMPD4, MFNG, ALX3, ARHGEF3, IGFBP1, TCF12, HAX1, TAPBPL, ZSCAN12, ZNF79, ZNRF4, PPAN, ZNHIT2, CD24, CASP6, ZZEF1,
TCF3, ACO2, NCKAP1, CA4, JPT2, NPAS2, ARHGAP33, CRB1, ZRSR2, TAF6, HDAC6, ZNF783, ZNF839, ARMC9
